# Mdivi-1

Organism: Homo sapiens
Source: Enrichr library LINCS L1000 Chem Pert Consensus Sigs
Set type: genes differentially expressed after treatment with a drug or compound
Resource: https://maayanlab.cloud/sigcom-lincs/#/Download

Up-regulated or higher (245):
OXA1L, ZCCHC14, RTCA, ATP1A1, HMGCS2, PURA, MFSD12, PCSK5, AKR1C2, PCCA, SMAD6, SLC22A5, PPIB, CERS6, S100A9, GNAS, HLA-DRA, AMMECR1, CES1, TJP3, TCL1A, NR1H2, ST14, EGR3, PTBP2,
IER3, MTERF3, NR2F1, HYOU1, AP2M1, CCL5, ITGA5, FABP5, ALDH1A2, SCGB1D2, SPRY4, MCFD2, GNA11, PPP1R16B, RGCC, CSGALNACT1, PRKAR2B, TBC1D8, PRUNE2, NPY1R, EPHB2, UBA1, GRB7, CLEC11A, FABP4,
MAP4K4, CD99, SLC2A3, DIRAS3, ZNF512B, BTN3A3, TRHDE, CDKN1A, PDIA4, RREB1, PSMB8, TGFB1, RAPGEF4, PDK4, CYP1A1, HOXB2, RHOH, HLA-DPA1, NFE2L2, KIF20A, TDRD7, BAG3, RBM26, TMEM204, P4HB,
ANKS1A, TAP1, FOSB, FGB, IGHMBP2, TAOK3, TNFRSF25, BDH2, NINJ1, TRPA1, MAP3K5, PCK1, CHAC1, FZD5, PNMT, ITGA6, HOOK2, GLIPR1, JAM3, FHL1, TMEM248, FNBP1, SERPINE2, POLR3E, LMAN2,
CTSG, TRIM14, ELK3, SFRP1, C2CD2, KYNU, COG7, FOXF2, ALOX5AP, LAMP3, DEFA6, DENND2D, CAPZB, S100A7, TIPARP, RGS1, SLC25A15, PARP8, MAP7, SP100, CELSR1, HMG20B, CLPX, DRAP1, HLA-C,
WASF1, BTN3A1, PRKCB, DHRS3, ARMCX3, TIMP1, GPC4, MGAT4B, IL10RB, TBC1D16, STK10, PBX2, JPT1, LXN, HMGA1, COCH, CLDN3, REL, SLC39A8, CYTIP, LSM5, REEP5, ALOX5, HLA-B, PSD3,
FKBP1A, ITPR3, PTCH1, UBE3C, AQP3, ZNF395, CA2, ECM1, MX1, SCGB2A2, HSP90B1, RALA, DDIT4, SLPI, PIGB, PDZK1, NBL1, HLA-F, GPR183, HSPA4, AOC1, LY96, MARK4, FAH, ABCG1,
AKR1B10, BCL2A1, SCGB2A1, BIRC3, PCNA, OAS3, SPRED2, CD53, IL1B, GALNT6, AREG, SCNN1A, CD55, DNMT3A, TNFRSF10B, EIF2S3, HTATIP2, LGALS3BP, ACTN1, GJA1, COL6A1, CIB1, GDF15, GSR, TARBP1,
CDC20, CDC25B, RAP1GAP, BID, TXNRD1, HPCAL1, MSX1, SLC16A5, UBE2M, SIDT2, TRIP6, FCGBP, C5AR1, ZMYND8, JMJD6, RASSF2, PLCB3, SYBU, TNIP1, TRPM4, SRGN, SLC1A1, PRAME, LRP5, RUNX3,
PLAT, NPTX1, IPO13, EDEM1, LAPTM5, TSPAN12, ANPEP, FCER2, NDN, GOLM1, JCHAIN, SGK1, WASHC4, KRT18, ARF3, CD52, TPRA1, NMI, PHLDA1, NEIL1

Down-regulated or lower (244):
PDZRN3 DUSP11 CLIC3 BICD1 DCUN1D4 KCNJ2 CCL19 MLH1 DDX21 LMCD1 TJP2 ACTL6A EGFL6 RPS4Y1 NXT1 PIMREG MRPL48 KRAS NUPR1 GDPD5 MAP3K7CL CXCL2 HOPX EIF3L GZMB
CREG1 KDELR3 UBE2C SPART ASCL1 RRAS SLC5A6 CCNE2 GUCY1B1 TUFT1 NFATC3 QPRT FBP1 ENC1 KCTD12 VGLL3 CRYAB NOTCH2NLA PPM1H CXCL9 GNPDA1 LSS DOK5 PRF1 CYCS
IDI1 CTNNAL1 CSRP1 CD40 ITM2A MCTP1 HK2 CCR5 ACKR3 HSD11B1 NBPF10 MMP7 SMAD1 LGALS2 CTNND1 CD63 THAP12 CFH SLC6A14 IL18 SVIL SLC24A3 L1CAM DKK1 ACSL3
MAMLD1 TFEC HELLS DRC9 GSTZ1 FKBP14 ANXA10 RRM2 ID4 CDKN2C LAMP5 SHQ1 EDN1 GLUL FCN1 MMP12 PEG3 UGP2 SNU13 TMSB15A ST3GAL5 AUTS2 MTCL1 NCAM1 PALLD
CXCL5 ZHX2 HERPUD1 HNMT DHCR7 SELENBP1 TESC NDP P4HA1 GUCY1A1 ATP1B1 PLA2G7 DAPK1 AAMDC PAK1 SRI PDLIM1 MMP3 GPNMB CRIM1 MDFIC DTL HRH1 LAMP2 ARMCX1
KCTD14 CHI3L1 VAV3 TOMM70 PPP1R3C SAMD4A FDFT1 BAG5 DPP4 SYNE2 SQLE DSCC1 ZBTB18 VPS72 PPP2R3C AQP1 ARHGAP29 PROM1 TF CDK1 TWIST1 ODC1 ATF5 CD200 FEN1
DDAH1 HDAC9 CCNF CSTF2T TSPAN4 TIPRL CYP51A1 IKBKE CCNG2 SULF1 EIF5A FPR1 PTRH2 INSIG1 METRN GZMH SCD SLC15A2 RAD1 LPIN1 MSMO1 RRS1 TXNIP TGFBR3 RAB32
RAP1B SSBP2 HBB DNAJB1 SUB1 OPTN LPCAT1 MXRA5 TSPAN5 ACAT2 CLU TRIB1 ATAD2 EFNB2 APBB1IP MELK SNAP25 FADS1 ME1 RUFY3 CDKN2A TIMM22 RGS2 IKZF1 DBI
CCR2 CLDN5 CPA4 ST6GALNAC2 LILRB4 CHST2 BICC1 FXYD3 BRIX1 KIF18B ANXA2 WASF3 CDC45 PDP1 SOCS2 ADAMTS1 UBQLN2 FLRT3 TENT4A ZNF410 HMGCS1 RAB2A COBLL1 TMEM97 FMO2
SPINT2 AOX1 TNS3 SST ST6GALNAC5 RXYLT1 TOP2A FIS1 MYBL1 DEPP1 BCL2L1 NXN CX3CR1 ATP6V1D AURKB PTP4A2 TSPAN8 HSPA8 CRYBG3
